Organism: Mus musculus
Source: Enrichr library RNAseq Automatic GEO Signatures Mouse
Set type: genes differentially expressed between conditions of a GEO RNA-seq study

Up-regulated or higher (250):
1700018M17Rik, 1700024B05Rik, 4930523C07Rik, 4930524J08Rik, 4930526A20Rik, 9030624G23Rik, Abcb4, Acat3, Ackr4, Ackr5, Acta1, Alms1-ps2, Alyref2, Amd2, Ap3s1-ps1, Arhgef15, Asb18, Bnc1, Atp5mc2, BC035947, Bend6, Bex4, Capn10, Ccser2, Cdh17,
Cecr2, Cideb, Cmss1, Cntn1, Cpa3, Cpa6, Cpap, Creb1, Cryl1, Cubn, Dcdc2c, Dcun1d4, Degs2, Dennd1b, Disp1, Dlx4, Dmrta1, Dnmt3a, Duoxa1, Dynlt4, Dzip3, Eif4ebp3, Epas1, Epb41l4b, Fgf5,
Foxo6, Foxp3, Frmpd4, Gbp11, Ghdc, Gm10080, Gm10240, Gm10291, Gm10330, Gm10356, GM10434, Gm10563, GM10715, GM10717, GM10718, GM10719, GM10720, GM10721, GM10722, GM10800, GM10801, GM11168, Gm11960, Gm12091, Gm12435,
Gm12791, Gm13160, Gm13283, Gm13316, Gm13331, Gm13370, Gm13378, Gm13464, Gm14044, Gm14336, Gm14401, Gm14442, Gm14519, Gm15066, Gm15801, GM17615, Gm18451, Gm1980, Gm20521, Gm20768, Gm20784, Gm20796, Gm20900, Gm21378, GM21738,
Gm27029, Gm28661, Gm28778, Gm38317, Gm4294, Gm43110, Gm43302, Gm4335, Gm4767, Gm4929, Gm4968, Gm5148, Gm5292, Gm5388, Gm5403, Gm5446, Gm5587, Gm6136, Gm6352, Gm6733, Gm6741, Gm6750, Gm8756, Gm8783, Gm9493,
Gm9722, GM9747, Gsdmc, Gstm7, Gstp2, Gvin1, H2-M3, H2ac10, H4c17, Hc, Hes7, Hmgb1-ps3, Hsd17b14, Hsd3b2, Ica1l, Ifnlr1, Iigp1c, Il6, Ints8, Itgad, Itpkc, Kcnh7, Kcnmb1, Kif27, Kiz,
Klhdc2, Klhl23, Klrb1f, Klrg2, Lamc2, Lcn2, Lin7a, Ly96, Maml2, Mark4, Matcap2, Mpc1-ps, Mpeg1, Mpo, Mrps34, Ncam2, Nccrp1, Nek1, Nfkbie, Olr1, Omp, Onecut2, Opcml, Ormdl2, Pam16,
Pcdhgc5, Pcsk2, Pde6h, Phf7, Pin4-ps, Pla2g4c, Plscr2, Poli, Ppargc1b, Prdm6, Rab11b-ps2, Rapgefl1, Rasgrp1, Rasl10a, Rbm8a2, Rfx3, Rgs7bp, Rhpn2, Rin1, Rnf128, RP23-313J14.7, Rpgrip1l, Rpl27a-ps4, Rpl27rt, Rpl7a-ps10,
Rps13-ps1, Rps19-ps3, Rps8-ps1, Rps8-ps4, Rpsa-ps2, Rpusd3, Saxo6, Sclt1, Sdr42e1, Serpinb9b, Sfxn4, Sgcg, Sh3rf2, Slc11a1, Slc1a2, Slc60a2b, Slx4ip, Smc1b, Spats2, Spock3, Srp54a, Stum, Styk1, Susd2, Syt1,
Tac1, Tada1, Tex14, Tgtp2, Tlcd5, Tmed2b, Tmem17, Tmem64, Tmsb10b, Trp53i11, Tspan12, Tssk6, Tub, Upk1a, Usp2, Xlr3b, Zbtb2, Zbtb6, Zbtb7c, Zfp422-ps, Zfp82, Zfp968, Zmynd11, Znrf1, Zranb3

Down-regulated or lower (250):
Abcc9, Gm12418, Pygm, Galnt14, Stox1, Ryr1, Gm4034, Ubb-ps, Oaz3, B3gnt5, Rasl12, Elovl7, Zfp934, Ciita, Fndc3c1, Tesc, Rnf34, Gm6158, Ifi205, Gm7331, Nudt11, Acvr2b, Myzap, Prodh2, Epcip,
Dhdh, Gm9403, Gm10073, Igsf11, Tincr, Fggy, Ccdc149, Dock3, Pcdhga4, Negr1, Zdhhc14, Gemin7, Ehhadh, Gm1818, Gm17383, Hsd11b2, Tmem74, Prkn, Sap25, Rpl19-ps12, Pip5kl1, Eya2, 4933406P04Rik, Gna14, Alg12,
Map6d1, Gm17022, Timcc-ps1, 2010001K21Rik, Fzd3, Gm10163, Nostrin, H4c9, Mfsd2a, Zfp981, Plb1, Morn3, She, a, Gm6520, H2bc23, H3c10, Col26a1, Gm7278, RP23-284K1.5, Rims2, Gm14026, Adcyap1r1, Adcy1, Borcs7,
Lypd1, Pcdhgb1, Adgrb3, Hdx, Spint1, Gm15421, Pcdhgb7, Rps8-ps5, Slc2a12, Gm14048, 1700030C10Rik, Gm7935, Itk, Gm13233, Rpsa-ps12, Necab1, Foxf2, Camsap3, Gm15531, Yy2, 1700028J19Rik, GM10849, Spock2, Gm13981, Agbl2,
Exo5, Arl11, Triml1, Gm12693, Snca, Gm7899, Gvin-ps2, Rps15a-ps7, Pm20d1, Gm15501, Plxna4, Slc12a8, Prex2, Gm12191, Srrm3, Hdhd3, Gm28530, Gm20449, Zfp783, Tmem121, RP24-323I19.1, Gm6345, Mylk4, Gm14444, Syt16,
Hhipl1, Lst1, Tnfsf10, Megf11, Bex1, Eps8l3, Gm14057, Gm15710, Hsp25-ps1, Zfp248, Mindy4, Wnt2b, Aldh1l1, Gm10268, Grin1, Gm2619, Rpl17-ps8, Gm10132, Gm7964, Gm43064, Gm12816, Celf4, GM17305, Gm6316, Col23a1,
Ceacam2, Gm11847, Tmem169, Eps8l1, Tubg2, Itgam, Gm8925, Gm6210, Rgs6, Gm12918, Gm14148, Gdf15, Ctdsp2-ps, Gm17709, As3mt, Gm13413, Mlph, Cyp26a1, Dynlt2a2, Gm12346, Aldh1b1, Pde1a, Arl4d, Rpl31-ps8, Glyctk,
Zfp935, Rpsa-ps4, Gm6652, Gm16380, Gm11346, Tet1, Cxxc4, Galntl6, Herc3, Adora1, Osbp2, Dok5, Rsph9, Cd300ld2, Lrrc3, 4930442H23Rik, Rpl9-ps6, Wnt7b, Ccl9, Mss51, 1700030J22Rik, Pcdhga1, Bglap3, Fam221b, C5ar2,
Insyn2a, Gm12286, Rdh9, Gm43442, Gm8885, Dusp8, AIM1, Rps2-ps6, Pam16l, Anks1b, Glrb, Unc5d, A830018L16Rik, Gm2026, Gpr63, 1700003E16Rik, Gm6807, Rps18-ps3, AC132444.1, Gm29394, Myom2, Ccdc30, Edar, Trim71, Gm4707,
Ppp1ccb, Cfap119, Gm5637, Sema6d, Gm7645, Cndp1, Kctd14, Tshz2, Plac9, Garnl3, Gm42878, Gm8864, Gm14308, Gm6180, Lmo1, Raet1e, Gm26920, Gm8181, Gm12481, Sp110-ps1, Bend4, Rpl10-ps3, Gm20257, Pde1c, Rnf151

Gene set: Physical Calreticulin Thrombopoietin Transformation GSE74890 2
Study: GSE74890
